Gene list: Idasanutlin
Species: Homo sapiens
Database: Enrichr library Proteomics Drug Atlas 2023
Set type: proteins whose abundance changes after treatment with a compound
Resource: https://www.nature.com/articles/s41587-022-01539-0

Up-regulated or higher (147):
S100A6 KDM4B COQ8A RFNG NADSYN1 GPR180 EPM2AIP1 ASIC1 SUGCT TFDP2 FHL2 CPE RAB3A ALDH1A3 HPCAL4 APOBEC3C RRM2B ABHD4 APOBEC3F ABCB6 SESN2 S100A4 GALNT5 SLC27A1 MDM2
ZNF440 AK1 TNFRSF6B PGGHG TAB3 PTGES LRP10 CCND1 GDF15 ZMAT3 BAX TRAF4 PLCD3 HSPG2 ATXN3 LYPLA1 SESN1 SNCG HNRNPU TTYH3 TMEM135 APAF1 ADAMTS7 ICAM5 DAP
GPX1 MVP TP53I3 TM7SF2 ZNF385A CASZ1 ISYNA1 CDK4 ACY1 CES2 SIDT2 FUCA1 EPN3 PTPRE KAT6B SERPINE1 FBXO22 IRGQ PHYKPL EFNB1 PSTPIP2 TEP1 S100A11 SACK1F EPS8L2
CDC42BPG NLRX1 PROCR PLK2 MID1IP1 RINL PRODH DOCK3 UNC5B SEMA3B TP53 PLSCR3 TRIM3 TRNP1 MIMS2 AHNAK2 METTL8 SUSD2 RASAL1 STAT3 LAMA3 TAP1 CST3 TDG FDXR
TIGAR ITPKC GPD1 RBL2 SYTL1 NTPCR MKNK2 DGKA FAS KSR1 STEAP3 SULF2 BLOC1S2 SLC30A1 CDKN1A TP53I11 HSPA4L LPIN3 KPNA5 LENG9 LARGE2 CPEB3 CDKN1B ABCA3 SERPINB5
PML EEF2KMT NDRG1 MAPKBP1 PHLDA3 GBE1 RETSAT CYP4F11 ANXA4 IKBIP ADGRG1 STK17A TNFSF9 TNFRSF10B SFN XPC TMEM63B ARVCF MICALL1 KCNN4 TINAGL1 CMBL

Down-regulated or lower (148):
ABHD2, ANLN, ARHGAP11A, ARHGEF39, ASPM, AURKA, AURKB, BARD1, BIRC5, BRCA1, BRIP1, BUB1, BUB1B, CCNA2, CCNB1, CCNB2, CCNE2, CDC20, CDC25B, CDC25C, CDC6, CDC7, CDCA2, CDCA3, CDCA5,
CDCA8, CDT1, CENPE, CENPF, CENPM, CENPQ, CEP55, CHAF1B, CHEK1, CIT, CKAP2, CKAP2L, CLSPN, CPAP, CTSV, DBF4, DEPDC1, DEPDC1B, DIAPH3, DLGAP5, DONSON, DTL, DUOX1, E2F2, E2F7,
E2F8, ECT2, ENKD1, ESCO2, ESPL1, EXO1, FAM111B, FBXO5, FOXM1, G2E3, GAS2L3, GMNN, GTSE1, HELLS, HJURP, HMMR, INCENP, ITGB3BP, KIF11, KIF18A, KIF18B, KIF20A, KIF20B, KIF22, KIF23,
KIF2C, KIFC1, KNL1, KNSTRN, KPNA2, MCM10, MCPH1, MIS18A, MIS18BP1, MKI67, MTBP, MTFR2, MYBL2, NDC80, NEK2, NET1, NUF2, NUSAP1, OIP5, ORC6, PARP8, PCLAF, PEG10, PHF13, PHF19,
PKMYT1, PLK1, PRC1, PRR11, PSRC1, PTTG1, RACGAP1, RAD51, RAD51AP1, RAD54B, RAD54L, RGS3, RRM2, SACK1D, SASS6, SGO1, SGO2, SHCBP1, SKA1, SKA2, SKA3, SKP2, SLBP, SLF1, SLF2,
SPDL1, STIL, SURF2, SUV39H1, TACC3, TK1, TOP2A, TPX2, TRAIP, TTK, UBE2C, UBE2S, UBE2T, UHRF1, USB1, USP1, USP37, WDR76, WEE1, ZNF100, ZNF273, ZNF430, ZWINT
